VN(H5N1)_12hour_None_GSE37245
Homo sapiens, Harmonizome dataset GEO Signatures of Differentially Expressed Genes for Viral Infections

Study: GSE37245
Link: http://www.ncbi.nlm.nih.gov/geo/query/acc.cgi?acc=GSE37245
Set type: virus perturbation
Association: gene-virus associations by differential expression of gene following viral infection
Measurement: gene expression by microarray

Increased expression (300):
BAZ1B, UVRAG, CCDC89, COX15, ALPK1, EPHB4, VPS4A, CTDNEP1, ZNF592, RECK, YTHDF1, ATP6V0A2, ROBO4, TRIP10, CD164, CTBP2, DDX24, SMAD7, EXTL3, GRK2, ACTN4, POMT2, URB2, TRIM56, NR1D2,
POLA2, DENND2A, GARRE1, HSF1, ST3GAL1, C19orf12, AKIRIN2, ATP2A3, UNK, NADK, STK39, MTMR4, CASC3, INPP5A, FGD5, ATP5F1D, ALS2, HYAL2, ETS2, ANKRD27, DCUN1D3, NLK, STAT3, ISM1, GRN,
HAP1, DR1, TFEB, GRINA, PRPF4, RNASE7, SMAP2, ABL1, TRMT2B, SNX33, KDM1A, MAP2K1, CRIM1, GNAI2, DOCK6, POGLUT3, PDE1B, DNAJA3, G3BP2, NOTCH4, KANSL1, CNOT12, LOC730101, RGP1, TBC1D13,
ARHGEF15, ETNK1, PCDH19, EFNB2, RAC3, ABI1, SMAD1, SECISBP2, ZNF687, RNF114, REPIN1, STIM1, DUSP3, SF3B3, SELENOI, CPSF1, SENP3, RAB35, PHLDB1, TJAP1, ABHD2, RCOR1, LTBR, RHOJ, MFAP3,
RPRD1B, TRIM32, NHERF2, AOAH, FLYWCH1, ZFP36L2, C2CD2, TMCC2, TMEM165, ALDH2, LYVE1, GPR146, IRF9, UCKL1, TNFRSF1A, BLTP2, SPPL3, CLCN1, GFPT2, CCNY, PPP4R1, H6PD, DNAJC27, MTRR, AMOTL1,
LNX2, GOSR1, PPP2R1A, GNS, LGALS3BP, FLT4, CRPPA, PDLIM5, PPP5C, IGFBP7, TPRA1, KLF3, LAMB1, TEP1, TOP3B, PRCC, PLEKHA2, GCC1, FMNL3, ADAR, EIF3B, PNISR, CORO2A, IRF7, ADO,
TMEM39A, ATRIP, ESAM, FGF2, AGFG1, PEAR1, ENG, DUSP28, PMPCA, ARHGAP23, ANKRD11, STAB1, SH3TC1, TBC1D2B, CKS2, DET1, PAF1, RAC1, PARP12, MAP3K11, NAV1, MRPL37, GPAM, UBL3, TLE4,
FYRD1, SEC14L1, COQ2, NDST2, STARD3, PLEC, MICAL3, MTMR9, JAG2, ANKFY1, PRKD2, ABI3, YAP1, SNRK, MTA2, TRIM26, HECTD4, TMCO4, RANBP10, PDHX, ZCCHC14, DCAF1, TTC9C, ADAM15, PPP3R1,
CCR6, DGCR2, SLC31A2, PCGF3, MRAS, SCUBE1, DDA1, DBNL, SLC35E1, WHAMM, NOTCH1, KAT2A, PCDHB4, TAPBP, GNAO1, TIMD4, SAP30, PIK3R6, WDR75, NDUFV1, OASL, PLSCR3, TNRC18, DIP2A, YY1,
RGS12, STAT1, IFIT1B, ZNF319, USP21, CDC42EP4, FASTKD1, EHD4, POLDIP3, ADCK2, HK2, PTPRO, CASZ1, RTP4, AMPD3, GNPTG, EIF1AD, AMFR, GPC4, SERPINB8, FGGY, CSNK1E, VPS37B, HERC2, HSH2D,
LTBP2, ERH, CITED2, YWHAG, KDELR1, BANP, SPRING1, NPTX1, PIP5K1A, OGFR, MTMR3, PRR14, EFR3B, TSPAN9, MSRB3, TLCD2, GTPBP3, PPP1R13B, NUAK2, PPT2, FARSA, TRIB2, PRKCE, STAT2, UBA1,
FOXO1, RIPOR1, SRPX, JAK3, UPK3BL1, TAF8, VWF, WFDC10A, PHLPP1, NFIX, SASS6, GLYR1, PLBD2, CMPK2, SGCB, MAVS, HLA-A, ABCB4, TXN2, EPS15L1, SLC1A5, WAPL, KCTD5, MPRIP, PTP4A3

Decreased expression (300):
TTL, DPPA2, COL4A5, HOXA3, ATP11A, DDRGK1, BTRC, PLEKHB1, CCDC88C, TRIM37, IFT140, TRIM44, CEP128, TBCEL, C19orf44, KIF3A, NIT1, DYDC1, NUP93, PIK3CB, TMEM50B, DNAAF4, AP1G1, CLK3, CAGE1,
CCDC191, SLK, DRC5, MCM3AP, GPX8, HSPB8, ZNF652, VAMP5, UPP2, KCNJ13, TGFB2, ALAS1, SLC16A12, BUB1B, PPP2R3C, CCDC112, NPC1, CCDC91, ADGRV1, CCDC15, SCN2A, COG2, DNAAF1, RNF146, NAA35,
PDXDC1, SPATA24, MCPH1, OSTM1, IFT122, TAOK3, LRRC57, OSGIN2, NEDD9, FRRS1, RNF166, SYNE1, C1orf210, TRIO, CGNL1, PLA2G4A, PALM2AKAP2, AKAP8L, CWC27, SAXO6, ZNF8, CFAP90, TDRD3, HELZ, EXOC7,
CDC7, ZNF236, CNOT10, RANBP17, LEKR1, NPAS2, ANKRD6, ANKRD42, ZMYND11, ARHGAP18, CLDN18, USP30, FAM149A, APBB1, CCDC9, STIMATE-MUSTN1, NLRP1, PKP2, CLXN, HIP1R, DDC, PIP4K2C, TMC3, WDR35, TMEM231,
TMEM175, PCBD2, THNSL1, MNS1, KLC4, SIRT3, CCDC34, UBXN11, BAIAP2, SUB1, CABCOCO1, FAM32A, TMEM131L, SLC23A2, DEPDC5, NFE2L1, TTC16, TSPYL4, CHD1L, GRHL2, ARHGAP25, STXBP4, RANGAP1, SERTAD4, CRIPT,
DDX46, MYO7A, RABL6, ACTR5, FBXO25, STX8, POLR3A, KATNAL2, STAU2, INTU, ATL3, SNTB1, CLPB, DLG1, DAAM2, ZNF565, ALDH3B1, EFHC1, DNA2, GNE, TBC1D9B, TMEM215, DNAJB2, INCENP, IGIP,
AP2A2, LZTR1, TOM1L1, POLR3K, IFT57, UNC13B, UBA2, MECOM, THADA, ZNF367, CEP164, MRPL52, SAXO1, FAM76A, BSG, TAOK2, TRMT10B, CEP250, TTF2, ACOX3, SLC16A10, FAM234B, SORT1, ANKRD45, DCDC2,
WDR31, LIPI, ODAD2, FADS3, LRRC36, DTNB, SFTPD, CD3D, CEP135, TNFRSF11A, TMPRSS2, EFL1, NPHP3, NCBP1, FAHD2B, AK7, CAMK1, DNAJB13, ARHGAP44, SELENOH, HECA, IFTAP, PUF60, SLC3A1, DCXR,
ZMIZ1, DYNC1LI2, IFT172, ZMAT2, CLIC6, TSC1, KIF23, AP3S2, MSH6, NEK11, SYPL1, ASF1B, CC2D2A, USP39, LRRC1, ESRP2, ATP5F1C, HMGXB4, DPCD, AHI1, POLR2M, LRRIQ3, ALDOB, ZNF608, UBXN6,
PHAX, SREK1, ULK4, PPP2R5D, VHL, NOP53, SBDS, SYNE2, DNAJC21, PNRC2, CEP72, CYP4V2, FAM81A, DYNLRB1, LMLN, DNALI1, PRDM5, GPX1, DNAAF3, IL17RE, CCDC93, PACRGL, SYF2, NGDN, CDK5RAP2,
HIPK2, CFAP100, NECTIN3, SCX, ZC3H11D, TTBK2, ARMC2, ADAM28, FBXW5, CDH10, ACOX2, FRAT1, UBXN4, CCDC62, DGLUCY, SMYD3, MKKS, FKBP15, ARRDC1, PAIP2B, IFT88, WDR93, TYK2, DRC2, FAN1,
DIXDC1, ZC3H12B, HSD17B11, AKAP14, POLR2E, GRAMD4, CDC42BPG, RSPH4A, KIF1A, IRF6, SETD7, KCNMB2, AKNA, ATRN, PARD3B, TTC29, STON2, BRCA1, ELP2, EZH2, KIF2C, SYCP3, LOC389765, TMEM232, FBXL9P
